BRD-K07005393_-666_A375_6.0_h_10.0_um
Homo sapiens, Harmonizome dataset LINCS L1000 CMAP Signatures of Differentially Expressed Genes for Small Molecules

Set type: small molecule perturbation
Association: gene-small molecule associations by differential expression of gene following small molecule perturbation
Measurement: gene expression by L1000 assay

Increased expression (30):
- BHLHE41 (basic helix-loop-helix family member e41)
- SLC27A3 (solute carrier family 27 member 3)
- SCGB2A1 (secretoglobin family 2A member 1)
- RCAN1 (regulator of calcineurin 1)
- IGFBP5 (insulin like growth factor binding protein 5)
- CHI3L1 (chitinase 3 like 1)
- CCNA1 (cyclin A1)
- AKR1C3 (aldo-keto reductase family 1 member C3)
- CDC42 (cell division cycle 42)
- SQSTM1 (sequestosome 1)
- ABCC3 (ATP binding cassette subfamily C member 3)
- LPAR1 (lysophosphatidic acid receptor 1)
- TFRC (transferrin receptor)
- IL1B (interleukin 1 beta)
- EIF5A (eukaryotic translation initiation factor 5A)
- H1-2 (H1.2 linker histone, cluster member)
- SCGB1D2 (secretoglobin family 1D member 2)
- FIS1 (fission, mitochondrial 1)
- HMOX1 (heme oxygenase 1)
- CEMIP (cell migration inducing hyaluronidase 1)
- IGF2BP3 (insulin like growth factor 2 mRNA binding protein 3)
- CD200 (CD200 molecule)
- GJA1 (gap junction protein alpha 1)
- WIF1 (Wnt inhibitory factor 1)
- CHEK2 (checkpoint kinase 2)
- SEMA3C (semaphorin 3C)
- HERPUD1 (homocysteine inducible ER protein with ubiquitin like domain 1)
- TNFAIP6 (TNF alpha induced protein 6)
- KRT18 (keratin 18)
- EDN3 (endothelin 3)

Decreased expression (7):
DNTTIP2 PIEZO1 1060P11.3 HS2ST1 SERPINE2 MAN1A1 IGF1R
